Gene list: PF-543
Species: Homo sapiens
Database: Harmonizome dataset DeepCoverMOA Drug Mechanisms of Action
Link: https://pubchem.ncbi.nlm.nih.gov/compound/66577038
Set type: drug perturbation
Association: gene-small molecule associations by differential expression of gene following small molecule perturbation
Measurement: protein expression by mass spectrometry

High expression (100):
- HMGCS1 (3-hydroxy-3-methylglutaryl-CoA synthase 1)
- APOB (apolipoprotein B)
- FDFT1 (farnesyl-diphosphate farnesyltransferase 1)
- CYP51A1 (cytochrome P450 family 51 subfamily A member 1)
- SQLE (squalene epoxidase)
- IDI1 (isopentenyl-diphosphate delta isomerase 1)
- MSMO1 (methylsterol monooxygenase 1)
- FGFBP1 (fibroblast growth factor binding protein 1)
- HSD17B7 (hydroxysteroid 17-beta dehydrogenase 7)
- NKD2 (NKD inhibitor of Wnt signaling pathway 2)
- SCD (stearoyl-CoA desaturase)
- ACAT2 (acetyl-CoA acetyltransferase 2)
- TSPAN3 (tetraspanin 3)
- DHCR7 (7-dehydrocholesterol reductase)
- SC5D (sterol-C5-desaturase)
- DHCR24 (24-dehydrocholesterol reductase)
- LSS (lanosterol synthase)
- CDC37L1 (cell division cycle 37 like 1, HSP90 cochaperone)
- MARK4 (microtubule affinity regulating kinase 4)
- RNF145 (ring finger protein 145)
- ACSS2 (acyl-CoA synthetase short chain family member 2)
- SIRT3 (sirtuin 3)
- MVK (mevalonate kinase)
- TMUB1 (transmembrane and ubiquitin like domain containing 1)
- TCP11L1 (t-complex 11 like 1)
- MVD (mevalonate diphosphate decarboxylase)
- FDPS (farnesyl diphosphate synthase)
- JAK2 (Janus kinase 2)
- PLIN2 (perilipin 2)
- FADS1 (fatty acid desaturase 1)
- PCSK9 (proprotein convertase subtilisin/kexin type 9)
- COMMD5 (COMM domain containing 5)
- MIS12 (MIS12 kinetochore complex component)
- LPIN1 (lipin 1)
- LDLR (low density lipoprotein receptor)
- HMGCR (3-hydroxy-3-methylglutaryl-CoA reductase)
- IFITM3 (interferon induced transmembrane protein 3)
- TNFRSF12A (TNF receptor superfamily member 12A)
- KLHL22 (kelch like family member 22)
- ELOVL6 (ELOVL fatty acid elongase 6)
- E2F1 (E2F transcription factor 1)
- ATP6V0D1 (ATPase H+ transporting V0 subunit d1)
- SLC25A38 (solute carrier family 25 member 38)
- TNIP2 (TNFAIP3 interacting protein 2)
- GZF1 (GDNF inducible zinc finger protein 1)
- FGFR4 (fibroblast growth factor receptor 4)
- ANTKMT (adenine nucleotide translocase lysine methyltransferase)
- TICAM1 (TIR domain containing adaptor molecule 1)
- COPZ1 (coat protein complex I subunit zeta 1)
- DNAH2 (dynein axonemal heavy chain 2)
- HINT3 (histidine triad nucleotide binding protein 3)
- PPARGC1B (PPARG coactivator 1 beta)
- SCNN1A (sodium channel epithelial 1 subunit alpha)
- C7 (complement C7)
- TMEM97 (transmembrane protein 97)
- NSDHL (NAD(P) dependent 3-beta-hydroxysteroid dehydrogenase NSDHL)
- PANK3 (pantothenate kinase 3)
- AP4S1 (adaptor related protein complex 4 subunit sigma 1)
- COPS4 (COP9 signalosome subunit 4)
- SLC39A8 (solute carrier family 39 member 8)
- SUPT7L (SPT7 like, STAGA complex subunit gamma)
- COMMD9 (COMM domain containing 9)
- ANKRD22 (ankyrin repeat domain 22)
- SLC6A6 (solute carrier family 6 member 6)
- SYN2 (synapsin II)
- SYNE4 (spectrin repeat containing nuclear envelope family member 4)
- TMEM41B (transmembrane protein 41B)
- ACLY (ATP citrate lyase)
- TRMT2B (tRNA methyltransferase 2B)
- FBXW4 (F-box and WD repeat domain containing 4)
- TNFRSF10B (TNF receptor superfamily member 10b)
- PLEKHB2 (pleckstrin homology domain containing B2)
- BORCS5 (BLOC-1 related complex subunit 5)
- REEP1 (receptor accessory protein 1)
- SLC38A2 (solute carrier family 38 member 2)
- EIF3K (eukaryotic translation initiation factor 3 subunit K)
- RNF185 (ring finger protein 185)
- NDFIP1 (Nedd4 family interacting protein 1)
- CSNK1G2 (casein kinase 1 gamma 2)
- TYMP (thymidine phosphorylase)
- ACY1 (aminoacylase 1)
- DNAJB9 (DnaJ heat shock protein family (Hsp40) member B9)
- B4GALT5 (beta-1,4-galactosyltransferase 5)
- HAUS7 (HAUS augmin like complex subunit 7)
- ABHD5 (abhydrolase domain containing 5, lysophosphatidic acid acyltransferase)
- MICA (MHC class I polypeptide-related sequence A)
- FRMPD3 (FERM and PDZ domain containing 3)
- TREX1 (three prime repair exonuclease 1)
- MARS2 (methionyl-tRNA synthetase 2, mitochondrial)
- DESI2 (desumoylating isopeptidase 2)
- ECI1 (enoyl-CoA delta isomerase 1)
- KCNN4 (potassium calcium-activated channel subfamily N member 4)
- HMOX1 (heme oxygenase 1)
- UXT (ubiquitously expressed prefoldin like chaperone)
- NES (nestin)
- SAYSD1 (SAYSVFN motif domain containing 1)
- ERG28 (ergosterol biosynthesis 28 homolog)
- SCARB1 (scavenger receptor class B member 1)
- APOE (apolipoprotein E)
- NCOA4 (nuclear receptor coactivator 4)

Low expression (98):
CKS2, SLC2A13, ENO1, PTPRD, ZXDC, CD55, CD40, H1-2, POLR1H, ZNF689, DNAH12, FABP5, COL6A3, COA4, FZD7, CDPF1, JPT2, MYH13, PPIE, COX19, C1orf52, RPL37, NKAP, ASAH1, DERPC,
RPL29, FAU, CNPY2, ZNF503, TWSG1, SLC44A2, ZCCHC17, PEBP1, ZNF362, ADIPOR1, DKK1, MAX, PRICKLE3, OSTM1, H2AC18, NDUFS6, GLT8D1, ABCA12, MT1F, IGFBP2, RNF126, FKBP1A, SDHAF4, NKAPD1, ZNF335,
OTX1, RPIA, NECTIN3, PLPP3, H1-10, H1-0, PYGO2, SINHCAF, SYPL1, MRPL34, RPS27A, MT2A, RPS26P11, ZNF696, RAD18, LLPH, METAP2, RPL36AL, RETREG1, SNRPC, MDK, SRRM1, RPL22, XPC, COA5,
PPP1R2, LYAR, SF1, DNAH6, KNOP1, SRSF11, PPP1R11, NOP58, CKS1B, H3-3A, SH3RF2, FN1, ESCO1, TAF3, MAP3K21, TBCA, MED19, CD9, CIRSR, NUCKS1, MT1X, FXR1, CMC4
